Gene list: LJP008 HA1E 24H-pracinostat-0.12
Species: Homo sapiens
Database: Enrichr library LINCS L1000 Chem Pert
Set type: genes differentially expressed after treatment with a drug or compound
Resource: https://clue.io/

Up-regulated or higher (87):
ABCC3, ABCD3, ADH1B, AGAP1, AHNAK2, AKAP12, AKR1B1, APOC1, AQP3, ARHGAP29, ARHGEF3, ARL4C, ASPH, ATF3, ATP1B1, BEX1, BTG1, CAMK2N1, CAV1, CAV2, CD24, CDA, CHRDL1, CHST15, CKLF,
COL11A1, CXADR, DCPH1, DHRS2, DUSP5, EEF1A2, ELOVL5, ENO2, FYN, GIMAP4, GLRX, GPRC5A, GPX3, GULP1, H1-2, HEBP1, HOXA5, IDS, IGF2BP3, INTS8, LAPTM4B, LEPROTL1, LRRC1, METRN, MMD,
NLGN4X, NPY1R, NR2F2, OSBPL10, OSR2, PEG10, PEG3, PLAAT3, PLAC8, PLK2, PLS1, PRKAR2B, RAC2, REEP1, RNF167, RTN2, SCG2, SGCE, SKAP2, SLC1A1, SLC2A3, SPP1, SRD5A1, ST6GAL1, ST6GALNAC5,
STOM, STXBP1, SYBU, TNC, TNFSF10, TNNT1, TPD52, TPD52L1, TSPAN13, VAT1, VTCN1, WWP1

Down-regulated or lower (67):
KLK11, PPIF, DST, SERPINA3, OXSR1, TARP, KRT14, GSAP, PTX3, FGFR3, SH3YL1, TSPYL5, THBS1, SDC2, PDLIM1, DMTF1, IFI27, IGL, ADI1, PLBD1, ID1, CFB, RBM3, LRRC41, NFKBIA,
GLUL, LTF, MICALL1, IGFBP2, AOC1, ADIRF, CBR3, CST3, KEAP1, FIS1, CHI3L1, HSPA8, IL7R, FOLH1, CA12, AZGP1, SDC4, PRR16, MSRA, GOLGA8B, MSMB, FKBP11, ID2, ANPEP, ITGBL1,
NPDC1, SORBS3, KRT17, EFS, KCNE4, JUP, IGHM, PPIC, SELE, MARCKS, IGHD, NKX3-1, CCL2, CCNB2, CXCL10, PLP2, AUTS2
